CPC019 PC3 6H-BRD-K96076993-10.0
Homo sapiens, Enrichr library LINCS L1000 Chem Pert

Set type: genes differentially expressed after treatment with a drug or compound
Resource: https://clue.io/

Up-regulated or higher (136):
ACAN ADH5 AK2 AKAP8L AKAP9 ALDOB AMDHD2 ANGPTL2 ANKFY1 ANKRD36BP2 AOC4P AOX1 AP2S1 APBA1 APOE APPBP2 ARIH1 ATP5F1D ATP5MJ ATP6V0A1 BAP1 BATF BMP10 BRCA2 BSPRY
BTD C11orf71 C1orf35 C1QA C5 CACNA1I CACNG4 CACNG5 CALM3 CALU CAP2 CAPN10 CAPRIN1 CCDC25 CCDC59 CCKBR CCL18 CCL25 CCR9 CD44 CDKN1C CEP104 CEP72 CHD8 CILP
CLDN15 CLEC16A COPZ2 CRYGA CRYGC CTF1 CYP51A1 DAP DCTD DGCR11 DICER1 DLGAP1 DMD DMWD DSG2 DUSP5 DYNLT1 ELF5 EPOR ERG ESR1 FNBP1 FOSL2 FOXC2 G6PC2
GABRB3 GHITM GLP2R GOLGA2 GPR22 GTF2E2 H2BC4 HADHA HEMK1 HIC2 HNF4G HOMER2 HSP90B1 HSPH1 IDS IGHM ISOC1 ITGB3 ITPR1 KBTBD11 KIF5C KLHL21 KLHL26 LAP3 LRPAP1
MAP2K2 MARS1 MBNL1 MELK NOX4 NPHP4 NR2C2 NREP OR10H2 PAGR1 PAX8 PMVK POLG2 PRCP PTK2B PTPRF RAD50 REEP5 REG1CP RITA1 SLC14A2 SLC27A3 SMC1A SMNDC1 SORBS3
STIMATE TAF1A TGFB2 TMEM97 TSKU UBE2C UBE3B UBQLN2 UTP14A ZNF512B ZNF586

Down-regulated or lower (21):
GPR88 AGPAT1 AHR ITIH4 ITGA2B RLBP1 AKAP8 TRIM2 AKIRIN2-AS1 RUVBL1 DHRS2 AKR1A1 CYB5R2 SEC63 MAPKAPK2 COPB2 EHBP1 HESX1 DCAF7 ALPK1 CHN2
